Human CD4+lyphocytes 40 years vs 61 years GSE62373 aging:160
Homo sapiens, Enrichr library Aging Perturbations from GEO

Study: GSE62373
Set type: genes differentially expressed between older and younger samples
Resource: http://www.ncbi.nlm.nih.gov/geo/

Up-regulated or higher (242):
GDI1, ADGRG1, RNASEH2A, HLA-F, TAPT1, EOMES, ELOF1, PHF23, CST7, PRR5L, KRTCAP2, GJB2, S1PR5, CD8A, LDLR, ACD, CD96, HLA-DRB1, IRF9, RGS1, VAMP8, BANF1, EDF1, CD27, PKM,
CSNK2B, ARHGEF35, CD3E, RPA2, PPP1R16A, COX17, INPP4B, RNF181, APOBEC3H, SIGMAR1, GOLGB1, PAF1, PLA2G4C, HLA-H, RPL7A, MX1, PLXNA3, ZNF683, MT2A, DUSP2, GRAP2, IL18RAP, PA2G4, RPS26P11, SNRNP35,
HDGFL3, PFDN6, PSME2, IGFBP3, VPS28, MRPL51, SPSB2, MTA2, LARS1, PLAC8, GZMB, CHMP4A, DPYSL4, GZMH, HDDC2, SERPINH1, PRAF2, NSG2, ZNF532, XIST, PLAAT4, TMEM79, SLAMF1, MAGOH, ANKRD37,
TXN2, NDUFS2, JAML, APOBEC3G, NOP58, PFN1, CNPY2, SOX8, SERF2, PROK2, IL2RG, COX14, GIMAP1, GZMM, LOC100419583, GSDMD, ACTA2, HNRNPA1P33, ADTRP, TMEM140, PPDPF, TRMT112, CYSTM1, RPL31, GFUS,
ZNF593, DRAP1, B2M, CDC34, OR51T1, SNORD13, HSPB1, DBI, CD320, RSRP1, TAF10, BTN3A3, RANGRF, RABAC1, AEN, BTN3A2, CAMK2N1, CHCHD4, COMTD1, IFNG, STARD3, MRPL34, MIR29B2CHG, CCDC69, ANP32A,
PARP14, MIF, SHISA5, GZMA, TRANK1, PSMB5, NABP1, HLA-G, GTSF1, NT5C3B, POLR1H, TRIR, RNF5P1, NDUFAF2, PIK3C3, WWC3, TMEM141, HLA-DRB5, CHLSN, CLDND1, UBAP2L, NFS1, ZC3H10, NPC1, PSMB9,
ISG20, RPLP1, OR7D2, ACTN4, HSPE1, MTRES1, CD52, EXOG, M6PR, FKBP4, PRKX, TIGIT, GRHPR, SLC75A1, IL36G, GBP1, MT1A, DNAJC1, RNF167, SELENOW, AUP1, TUBA4A, EXOSC5, NDUFB11, FGFBP2,
STRA13, PCSK1N, OASL, MFHAS1, KHNYN, ADRB2, AK1, H4C3, POLE4, PASK, NOLC1, RPL13, KLRG1, TBCB, RPS26, GNLY, MOV10, PDCD5, MGST3, TSC22D4, MRPL53, FHIT, ROMO1, HCG4, CCL5,
SH3BGRL3, SOS1, EEF2KMT, UBL5, MLLT6, RPL23, RPS19, IL32, YIPF2, CFDP1, BST2, HSPA6, GFI1, IGFBP4, HSPA1A, APRT, AHSA1, TOMM5, EPSTI1, ATP5MF, CLPP, PPIAL4A, TMEM204, PNPLA2, LINC00339,
CXCR3, TGFBR3, HIGD2A, TBC1D2B, CADM1, LSM6, PRF1, FBXL15, YPEL3, RAB34, UBE2L6, FOXO4, ISG15, FASLG, NKG7, NDUFA10, ACOD1

Down-regulated or lower (358):
S100A8, TLR2, CTSS, GCA, DORIP1, LOC541473, HLA-DQB1, LOC389834, C5orf24, ARL14EP, OLR1, AZIN1, ABCB10, PECAM1, NLRP3, HAVCR2, LTBR, VPS26A, CXXC5, MTMR11, SLC11A2, CLIC4, ANPEP, ASPM, CYBB,
KDM5D, ZNF467, TNS3, RNASE6, MPP1, THBS1, KCNA3, GASK1B, GSTT1, SUSD1, ALCAM, DAB2, MOK, TMEM119, SIGLEC10, IL6R, C2orf15, MGAT4A, SYK, SHTN1, GAPT, SLK, LMO2, GMCL1, CEP192,
TLR1, PTAFR, SLC25A37, GRN, MARCKS, CPVL, OLIG1, XYLT1, CERS6, HSBP1, HLA-DMA, CCP110, IFNGR2, TIMP2, PCSK5, TBC1D9, FGL2, NAPSB, RAD23B, DAPK1, CCL2, SIRPA, ZNF385A, ZNF281, BAGE3,
ETFRF1, ECHDC3, FAM117B, YBX3, LRRN3, TOX2, ARL17A, SPI1, FCN1, CCZ1B, ARHGAP4, TLR8, RBM12B, SESTD1, TPST1, CSF3R, BCL6, TMEM51, PDGFC, CCL23, TSPAN13, IRAK2, SLC43A2, LHFPL2, SLC39A8,
MANBA, CD86, CPEB4, SLC35E4, ZNF573, TGFBI, MILR1, NRCAM, EIF2A, GALNT4, GDPD2, CMTM6, IL1B, HCK, CCL8, CXCL8, DHX32, IRAK3, WASHC2A, CD300C, PLXDC2, PCF11, PPT1, PSAP, ENG,
EEPD1, FOS, PDSS1, VCAN, LOC154761, NAB1, ABCC3, CRISPLD2, EML1, FTH1, HLA-DPA1, EGR1, PAQR3, ZMIZ1, RAP2C, GNA15, UCP2, IKZF3, C19orf38, TBC1D15, AQP9, SIPA1L2, LSM14A, ZNF679, MCEMP1,
TGFBRAP1, LPP, EDAR, BNIP3L, NR1D2, TRIB1, MYBPC3, ASGR1, HLA-DMB, EEIG2, PLCG2, SEC62, RNF144B, LY86, LEMD3, FHOD1, PLBD1, CEBPB, SERPINE2, AGPAT4, FCGRT, ZFY, GPCPD1, SLC22A4, LIAT1,
ZFYVE16, TNFRSF21, NIPSNAP2, SEMA4A, FPR1, CCL22, PLXNB2, GTPBP4, KMO, CCR1, FOLR3, MAPK6, CUL2, IFITM3, CENPK, OSBPL8, MAP3K7CL, SCYL2, HSD17B12, LZTFL1, SLC31A2, NTSR1, ERGIC2, KRT72, RNF138,
NOTCH1, CA2, DDX17, CD300LF, TOP2A, TKT, IL13RA1, TLR7, ITGA4, TTF2, LAIR2, PBX3, ZSWIM6, USP9Y, ZNF277, SLC2A6, CSTF2, ACTN1, ITGB2, RHOQ, SLC49A4, ATP2B1-AS1, ZBTB20, DNAJC15, S100A9,
HOOK1, MEF2A, CEP85L, RBAK, NMT2, TYROBP, CWC25, CD14, GPR84, SSH1, NRIP3, UBN2, OAF, GSDME, DUSP1, NR2C2, GMFB, WDR48, SWAP70, SNX25, LYN, EPB41L3, SPIN1, RIN2, IL1A,
BAGE5, PGM2L1, ADAP2, MXD1, FAR1, IER3, MCMBP, WDR73, ZNF148, RADX, PALLD, SRFBP1, ADM, JAM3, CLEC4A, OSCAR, BCAR3, TTYH3, CD93, SLC25A36, RAB32, OSM, PCM1, ADAMDEC1, C5AR1,
CSF1R, SPHK1, BEX3, CTSD, ZRANB1, MYOM2, RPS6KB1, MS4A7, KRT73, DDX46, MPP7, ALDH2, VPS37C, NUP160, ATOSA, ZYG11B, CXorf38, BASP1, ITGAV, SLC25A46, TMEM154, NAP1L5, AEBP2, LIPA, AIF1,
BIRC2, LILRA2, SMPDL3A, IFNGR1, NRIP1, OXR1, RAB31, MTSS1, DPYSL2, ACP5, NOG, ABCB1, IRF8, CTSH, PID1, MN1, DNAJB14, ZEB2, RBM47, ZNF195, RPS4Y2, LRRFIP1, RPS4Y1, DUS4L, CXCL16,
UBXN4, FSCN1, EMP1, CST3, ATF5, HPSE, SCARB2, ADAP1, CAPZA2, EIF1AY, HMOX1, TCP11L2, ABCA1, TMED7, SCPEP1, HTRA1, CYP1B1, EHD4, SEC24A, CHST15, CD58, BTAF1, PTPN12, DDIT4L, TIPE1,
RABEP1, SLC16A6, TAOK1, SLC15A3, JMJD1C, H3-3B, NDFIP1, UBE2J1
